Gene list: CPC015 MCF7 24H-o-3m3fbs-10.0
Species: Homo sapiens
Database: Enrichr library LINCS L1000 Chem Pert
Set type: genes differentially expressed after treatment with a drug or compound
Resource: https://clue.io/

Up-regulated or higher (20):
USP14 NPRL3 GPR65 ULK2 AHSA1 BNIP3 FBXO11 H3C8 CDKN2A BGN BET1 BAZ2A BTBD7 ADAP1 ZNF79 EPHA3 CDC14B DDX3X ESR1 ASB4

Down-regulated or lower (14):
- ADSS2 (adenylosuccinate synthase 2)
- APOOL (apolipoprotein O like)
- CD7 (CD7 molecule)
- CLCN7 (Cl-/H+ antiporter 7)
- DDX27 (DEAD-box helicase 27)
- DTX2 (deltex E3 ubiquitin ligase 2)
- FEZ2 (fasciculation and elongation protein zeta 2)
- GK2 (glycerol kinase 2)
- GMNN (geminin DNA replication inhibitor)
- HTR3A (5-hydroxytryptamine receptor 3A)
- IGFBP1 (insulin like growth factor binding protein 1)
- LINC00588 (long independently transcribed non-coding RNA 588)
- MOG (myelin oligodendrocyte glycoprotein)
- NSUN6 (NOP2/Sun RNA methyltransferase 6)
